Organism: Homo sapiens
Source: Harmonizome dataset CM4AI KOLF21J CRISPRi Gene Perturbation Atlas
Set type: gene perturbation
Association: gene-gene perturbation associations by differential expression of gene A following perturbation of gene B
Measurement: gene expression by RNA-seq

Increased expression (317):
C3orf22, SLC7A14, CLDN4, TRIM3, PIWIL4, KMO, ADORA1, C19orf84, FBXO8, KIFC2, BNC1, TNFRSF10C, APOBEC2, QRFPR, PNCK, DUSP1, FBXO32, KBTBD6, ZNG1F, DYNLT2, FYB2, ADRA2B, HIVEP3, KBTBD12, SLC5A4,
MCMDC2, MAGEA4, HFE, BCO1, ALDH1L1, DRC10, PCDHB3, TEX13B, MGAM2, DDIT4L, PLIN1, DHX58, SLC46A1, TAS2R4, PIGH, SRL, COL7A1, ENPP4, ARAP2, BTN3A3, IDUA, ZNF491, SLC26A3, NIPSNAP3B, ADCK5,
SERPINA10, BTN1A1, ZNF467, SFTPB, SFTPD, DENND6B, SH3RF2, ARRDC3, CRH, CRIP1, SMC1B, DCAF4L1, KIF25, LRRC63, COLQ, B3GNT4, SLC5A11, ZNF182, ZNF230, TNK1, GABBR2, UNC13C, TNFSF15, ZBTB42, SGPP2,
SH2D7, FAM131A, PROB1, AADACL3, FAM86B1, KCNMB1, CORO1A, RASSF6, PRH1-TAS2R14, FDXACB1, FKBPL, LDB3, UNC5CL, ACTA2, AHNAK2, C9orf43, LPIN3, KLB, WNT16, ARMC5, SPATA20, SPATA22, KCND1, PANK4, AVPR1A,
ZC3H11C, IL6ST-DT, H2AC7, TENT5D, CCDC196, SCAND3, ALKAL1, RTL9, CRACDL, MYORG, PLPP6, GNGT2, CES4A, LINGO3, TEP1, F5, SUMO4, IL31RA, OR7C1, TNFRSF18, CRLF2, SLC25A14, TMIE, TFPI, ACHE,
ASPHD2, CCDC81, OAS3, IZUMO1, SOX21, S1PR1, MC1R, F3, CCDC102B, HAL, ADPRH, SAA1, BARX1, CLDN22, CLDN23, CCR9, TCF24, CCDC121, CFAP43, FAS, APOBEC1, DDX47, GALR1, MAOA, AJAP1,
KLK4, IGF1, CMTM2, PCDHA13, CPZ, ANKS4B, LRRC32, GRIN3A, NGB, DHRS7C, SERPINI2, PDGFRB, POTEF, JPH2, VSTM5, ABCB1, POU3F2, NUTM2E, PTPN22, TMIGD2, ECM1, C3orf49, NGF, NPIPB15, KRT7,
DPRX, ANKRD65, CYSLTR2, CREG2, KCNF1, RNFT1, RTBDN, LCN2, CALHM2, ERMAP, KLHL6, RSPH10B2, CERS3, FRZB, SERPINA5, TAT, RND1, MUC19, SHISA8, ABCG2, XK, TCEA2, HSD17B3, RARB, CEL,
MMP13, SCIN, CNGB1, FAM151A, HRC, MAFA, EYA4, NFE2, SLA2, SGK2, HLA-DMB, SYT7, RNASE9, ACRBP, ARTN, UPK2, GCNT3, TMC8, ASNS, SLC36A2, ZNF831, SLC10A6, TP53INP2, ZNF763, RIN2,
NLRP6, KIF12, GPRC5A, KCNK13, NFKBIE, DNAJB7, IFNK, NTN5, C4BPA, LRRC39, KCNH4, TF, IL32, IP6K3, DNAH1, LPO, ZNF396, GLIPR1, SGMS2, CLUL1, TMEM81, KCTD17, SOSTDC1, ADGRD1, C17orf78,
SLC17A8, COA5, UCMA, MOSMO, TMEM91, HS3ST4, OXNAD1, SDE2, GTPBP8, IFT46, ZNF800, SCARF2, ASXL3, POU3F1, PJVK, PRRX2, NOX3, RNF212B, LRRC27, ZBTB22, ZNF165, WLS, GGNBP2, ACTN1, CITED2,
SMYD4, CD55, RGS17, ZMPSTE24, RPL26, SIVA1, GNB2, PDLIM2, NEIL3, DNAJC2, CAMSAP3, LRRC4B, H3C11, ZNF275, TMEM170B, HAPLN4, FAAP20, PFKFB2, VAV3, MIPOL1, TIMCC, DNAJA1, AKAP13, RARS2, ITGB1BP1,
RAB3GAP2, MCPH1, OGA, THAP11, SLC25A23, DUT, APP, TUBA1B, OTUD4, CAMKV, FRA10AC1, FST, EML4, LDAF1, GORASP2, CCBE1, TMED10

Decreased expression (159):
FABP3, TSPAN18, TEK, EEF1G, ZC3HAV1L, SET, CRYGD, PPT2, PABIR3, PPP1R18, NSMAF, GLS2, ARHGEF4, PPP2R5A, CASKIN2, SLC8B1, EPHX2, VMA12, PPIE, ATF6B, SAMD13, TMEM196, SH2D5, ADGRG5, MMP9,
PEX11A, FITM2, DCDC2C, C4orf36, ERN2, PNMA1, STRA6, NATD1, EMILIN2, RTP1, DNAH3, C2orf76, LIX1L, R3HCC1, JAM3, POPDC3, ATP10A, WNT5B, BAALC, NUP62CL, DNAH5, ACTR1B, PRNP, PPARGC1A, KLF6,
TBC1D10A, KCNV2, PHLDB3, PTRH1, CHST2, IQANK1, FBXO44, CLDND2, PRRG3, COL6A3, MAP6, KDELR3, LZTR1, TSPAN10, TRIM35, ENPEP, HHIP, MANEA, ILDR2, IMPA1, JMJD7, REC8, FLRT1, ZNF2, AIF1,
DEK, LRRC37A2, UGT3A1, CYP19A1, TSBP1, PPP4R3B, SNTB1, PRPF6, ILF3, RRAGA, MTG2, BCL7B, MORF4L2, WNK1, SETD1A, NUDT13, ZNF512B, NEK10, PRSS23, ZNF891, KIAA1586, CLHC1, LCTL, EXOC6, RGS3,
ZBED3, LRRCC1, TTPAL, ROCK1, EIF4EBP2, HADHA, PML, OSTC, RPS19BP1, KIF21B, NME4, ESRP2, SEMA6C, SULT4A1, ATP8B2, KCNC3, PCDH15, ERAP1, ICA1L, ERF, PHF6, TYW1, TMEM178A, VCPIP1, KCTD14,
VPS18, NFX1, C17orf58, ZHX3, HSPBP1, SCO2, NRG3, SURF4, R3HDM1, EDF1, RAB8B, PMPCA, PIK3R3, CATSPERE, ATP6V1D, LRCH2, GLG1, LRRC37B, PARP2, TMED1, C14orf93, PIGW, LGMN, PRPF4, TRAF3,
CAPG, FAM221A, RPL29, SMURF2, BUD31, FAM20A, SHMT1, SAMD4B, ZNF717

Gene list: MAK16
MAK16 homolog (S. cerevisiae).  (NCBI Entrez Gene Database, 84549)
